# GSTM3

Organism: Homo sapiens
Source: Harmonizome dataset CM4AI KOLF21J CRISPRi Gene Perturbation Atlas
Set type: gene perturbation
Association: gene-gene perturbation associations by differential expression of gene A following perturbation of gene B
Measurement: gene expression by RNA-seq

glutathione S-transferase mu 3 (brain). Cytosolic and membrane-bound forms of glutathione S-transferase are encoded by two distinct supergene families. At present, eight distinct classes of the soluble cytoplasmic mammalian glutathione S-transferases have been identified: alpha, kappa, mu, omega, pi, sigma, theta and zeta. This gene encodes a glutathione S-transferase that belongs to the mu class. The mu class of enzymes functions in the detoxification of electrophilic compounds, including carcinogens, therapeutic drugs, environmental toxins and products of oxidative stress, by conjugation with glutathione. The genes encoding the mu class of enzymes are organized in a gene cluster on chromosome 1p13.3 and are known to be highly polymorphic. These genetic variations can change an individual's susceptibility to carcinogens and toxins as well as affect the toxicity and efficacy of certain drugs. Mutations of this class mu gene have been linked with a slight increase in a number of cancers, likely due to exposure with environmental toxins. Alternative splicing results in multiple transcript variants. [provided by RefSeq, Nov 2008] (NCBI Entrez Gene Database, 2947)

Increased expression (237):
NCMAP, FOXD1, SCGN, MS4A4A, IGFL4, PRICKLE4, PDYN, CNTNAP4, PNMA5, SYNPO2L, ERN1, DDN, ZNF492, ZNF503, TM6SF1, OR2A1, KBTBD12, ARHGDIB, SLC22A16, P2RY2, KLHL34, NTRK2, SIX3, CFAP74, LILRA4,
TM4SF20, C8orf48, HAS1, PTGER3, C9orf152, TPM3, RGPD3, KCNE2, LACTBL1, C8orf74, SYCE3, C1GALT1C1L, CRYGB, NRROS, C16orf82, LRRC56, KCNJ9, SLC15A5, SLC16A8, PLCH2, TNC, BCL7B, GABRA6, FRA10AC1, TRIM73,
RFPL2, ATOH8, KLHL33, TMEM276-ZFTRAF1, SMIM38, SMIM41, GRAMD2A, GGTA1, STING1, YIPF7, GPR34, ALX1, MYH6, ACER1, FRG2C, TCIM, CCN5, CATSPERQ, CSNK2A2IP, SPMAP2L, LY6S, ANKRD42-DT, H2BK1, CD8B2, CFAP206,
CATSPERZ, PTGR3, RTL9, FIMP1, GIPR, CCR9, CDSN, PIWIL1, C1QL2, KLRF1, SLC9A5, RNF113B, LEF1, TLR7, CATSPER1, CKM, CNTFR, VPS54, C1QTNF9B, ADRB3, TMEM40, FOXC1, RAB3B, RAB36, IMPG2,
GPM6A, LTB, ASIC3, WNT9B, KLHL30, LGALS2, PATE2, RSAD2, MRGPRE, RAD21L1, CLDN34, RAD51AP2, AQP3, ARR3, RTBDN, CAMK2A, HMGCS2, TMEM132D, FNDC9, GP1BB, PATE3, NPAS4, MGAT1, PXT1, POTEI,
NUTM2B, PTGDR, FCN3, SMYD1, CABP5, OXA1L, PSKH2, LY9, SLC38A3, LHX2, LY6G6D, SERPINB2, SERPINB3, KCNA5, CCNA1, CCDC78, GOLGA8H, VAV1, CDH17, SCUBE1, CGB7, C2CD4D, BAHCC1, XK, TMEM139,
LMOD3, P2RX2, EGR3, KLK6, ITGB6, DAND5, GALR2, BTBD18, ST8SIA4, RHOJ, ZC2HC1B, NKD1, C14orf180, MROH2A, KIF12, PCDHGA11, MIXL1, DLX3, SP6, C2orf78, THEMIS, IL18R1, FAM9B, SLC10A4, ARSH,
TLDC2, PPP1R3A, ADRA1B, PTCRA, CYP3A43, CD8B, GALNT15, TRPM5, TRPM8, APOL1, APOL6, PBX2, ADGRG5, ATG16L1, MTFR1L, LRP5, ZNF830, EPN3, GRIN1, ANKS3, KCNRG, ERFE, EIF4EBP2, FAM124B, DDAH2,
CTBS, BCLAF1, MCM3AP, ITGA3, PNPLA3, P2RY14, CD248, TAF7, PIK3R2, TOGARAM1, CIPC, TRMT11, CFAP298, NDUFA2, FHIP2A, RORA, SLC25A21, PTMA, MYO1E, RNF111, FBXO25, HAGH, LRRTM4, ZFYVE9, TTC32,
ANKRD40, USF2, CNTLN, EGFR, HJURP, YIPF1, THAP8, SPEN, CSNK2A2, LY75, MED9, VDAC2

Decreased expression (127):
- HBZ (hemoglobin subunit zeta)
- PDE6A (phosphodiesterase 6A)
- SLCO1C1 (solute carrier organic anion transporter family member 1C1)
- ABCC5 (ATP binding cassette subfamily C member 5)
- DDX43 (DEAD-box helicase 43)
- JPH2 (junctophilin 2)
- ATP13A3 (ATPase 13A3)
- POMC (proopiomelanocortin)
- PCDHB13 (protocadherin beta 13)
- IRF4 (interferon regulatory factor 4)
- TMEM150B (transmembrane protein 150B)
- IRF8 (interferon regulatory factor 8)
- PYDC1 (pyrin domain containing 1)
- DTX3 (deltex E3 ubiquitin ligase 3)
- CCM2 (CCM2 scaffold protein)
- ADAM21 (ADAM metallopeptidase domain 21)
- BNIPL (BCL2 interacting protein like)
- REM2 (RRAD and GEM like GTPase 2)
- LDHC (lactate dehydrogenase C)
- HCRTR2 (hypocretin receptor 2)
- TECTA (tectorin alpha)
- TGFB3 (transforming growth factor beta 3)
- TP53 (tumor protein p53)
- CC2D2B (coiled-coil and C2 domain containing 2B)
- APLN (apelin)
- VPS11 (VPS11 core subunit of CORVET and HOPS complexes)
- SOX30 (SRY-box transcription factor 30)
- TNMD (tenomodulin)
- PCDHB9 (protocadherin beta 9)
- N4BP2 (NEDD4 binding protein 2)
- TNS2 (tensin 2)
- ACOX2 (acyl-CoA oxidase 2)
- AKR1E2 (aldo-keto reductase family 1 member E2)
- RGS14 (regulator of G protein signaling 14)
- SPMIP3 (sperm microtubule inner protein 3)
- SERPINI2 (serpin family I member 2)
- MESP2 (mesoderm posterior bHLH transcription factor 2)
- GLB1L2 (galactosidase beta 1 like 2)
- CYP4X1 (cytochrome P450 family 4 subfamily X member 1)
- CFAP91 (cilia and flagella associated protein 91)
- SLC25A35 (solute carrier family 25 member 35)
- KLHL10 (kelch like family member 10)
- HLA-G (major histocompatibility complex, class I, G)
- DEUP1 (deuterosome assembly protein 1)
- ADCY6 (adenylate cyclase 6)
- TEX46 (testis expressed 46)
- SMIM43 (small integral membrane protein 43)
- NLRC3 (NLR family CARD domain containing 3)
- GBA1 (glucosylceramidase beta 1)
- UNC5CL (unc-5 family C-terminal like)
- P2RY13 (purinergic receptor P2Y13)
- RUNX3 (RUNX family transcription factor 3)
- SHC4 (SHC adaptor protein 4)
- OTC (ornithine transcarbamylase)
- AQP5 (aquaporin 5)
- S100Z (S100 calcium binding protein Z)
- PMP22 (peripheral myelin protein 22)
- PCDHGA6 (protocadherin gamma subfamily A, 6)
- CCDC27 (coiled-coil domain containing 27)
- CCDC25 (coiled-coil domain containing 25)
- CATSPERB (catsper channel auxiliary subunit beta)
- SNX22 (sorting nexin 22)
- TMEM220 (transmembrane protein 220)
- SLC35A2 (solute carrier family 35 member A2)
- KLF3 (KLF transcription factor 3)
- VPS25 (vacuolar protein sorting 25 homolog)
- ENO3 (enolase 3)
- ZNF583 (zinc finger protein 583)
- MMP19 (matrix metallopeptidase 19)
- ZNF343 (zinc finger protein 343)
- CDK5R1 (cyclin dependent kinase 5 regulatory subunit 1)
- FAM53A (family with sequence similarity 53 member A)
- MAPKAPK3 (MAPK activated protein kinase 3)
- SMAP2 (small ArfGAP2)
- ADCK1 (aarF domain containing kinase 1)
- MRPL48 (mitochondrial ribosomal protein L48)
- CBFB (core-binding factor subunit beta)
- ZHX2 (zinc fingers and homeoboxes 2)
- EIF4G1 (eukaryotic translation initiation factor 4 gamma 1)
- USP39 (ubiquitin specific peptidase 39)
- RP2 (RP2 activator of ARL3 GTPase)
- TERF2IP (TERF2 interacting protein)
- TAGLN (transgelin)
- RFX2 (regulatory factor X2)
- NFATC4 (nuclear factor of activated T cells 4)
- RSU1 (Ras suppressor protein 1)
- USP11 (ubiquitin specific peptidase 11)
- RUMY1 (regulator of UNG2 and MKLN1 interacting yippee protein 1)
- FBXO32 (F-box protein 32)
- SPDYE21 (speedy/RINGO cell cycle regulator family member E21)
- TOMM22 (translocase of outer mitochondrial membrane 22)
- MPHOSPH8 (M-phase phosphoprotein 8)
- PRPF3 (pre-mRNA processing factor 3)
- PDK3 (pyruvate dehydrogenase kinase 3)
- SPATA33 (spermatogenesis associated 33)
- CLN3 (CLN3 lysosomal/endosomal transmembrane protein, battenin)
- BCDIN3D (BCDIN3 domain containing RNA methyltransferase)
- C18orf54 (chromosome 18 open reading frame 54)
- PRR14L (proline rich 14 like)
- SLC25A27 (solute carrier family 25 member 27)
- MAPDA (N6-Methyl-AMP deaminase)
- ZNF233 (zinc finger protein 233)
- MASP2 (MBL associated serine protease 2)
- S1PR3 (sphingosine-1-phosphate receptor 3)
- ABHD16A (abhydrolase domain containing 16A, phospholipase)
- COG2 (component of oligomeric golgi complex 2)
- UBXN2B (UBX domain protein 2B)
- BAMBI (BMP and activin membrane bound inhibitor)
- UBTF (upstream binding transcription factor)
- SEPTIN10 (septin 10)
- ORAI2 (ORAI calcium release-activated calcium modulator 2)
- IGF2R (insulin like growth factor 2 receptor)
- TRAPPC2B (trafficking protein particle complex subunit 2B)
- KCNK10 (potassium two pore domain channel subfamily K member 10)
- ZNF213 (zinc finger protein 213)
- ZMAT1 (zinc finger matrin-type 1)
- MTSS1 (MTSS I-BAR domain containing 1)
- ADGRE2 (adhesion G protein-coupled receptor E2)
- KLRD1 (killer cell lectin like receptor D1)
- CMC4 (C-X9-C motif containing 4)
- SCGB2B2 (secretoglobin family 2B member 2)
- CCDC51 (coiled-coil domain containing 51)
- TMEFF2 (transmembrane protein with EGF like and two follistatin like domains 2)
- HMGCR (3-hydroxy-3-methylglutaryl-CoA reductase)
- PPP1R3B (protein phosphatase 1 regulatory subunit 3B)
- HIP1 (huntingtin interacting protein 1)
- TADA2A (transcriptional adaptor 2A)
